Gene set: CRCGN009_HEPG2_24H:G24
Species: Homo sapiens
Database: Harmonizome dataset Carcinogenome Chemical Perturbation Carcinogenicity Signatures
Description: diethyl 2-[(dimethoxyphosphoryl)sulfanyl]succinate 0.63 um perturbation at 24 h in HEPG2 (Carcinogenome)
Set type: small molecule perturbation
Association: gene-small molecule perturbation associations by differential expression of gene following small molecule perturbation
Measurement: gene expression by L1000 assay

Increased expression (24):
- HLA-DMA (major histocompatibility complex, class II, DM alpha)
- PPARG (peroxisome proliferator activated receptor gamma)
- UBQLN2 (ubiquilin 2)
- DYNLT3 (dynein light chain Tctex-type 3)
- CIAO3 (cytosolic iron-sulfur assembly component 3)
- SNAP25 (synaptosome associated protein 25)
- CYCS (cytochrome c, somatic)
- HLA-DRA (major histocompatibility complex, class II, DR alpha)
- MAP7 (microtubule associated protein 7)
- GATA2 (GATA binding protein 2)
- TIAM1 (TIAM Rac1 associated GEF 1)
- LCN2 (lipocalin 2)
- GPER1 (G protein-coupled estrogen receptor 1)
- NUDT9 (nudix hydrolase 9)
- NOSIP (nitric oxide synthase interacting protein)
- DCUN1D4 (defective in cullin neddylation 1 domain containing 4)
- CHN1 (chimerin 1)
- UTP18 (UTP18 small subunit processome component)
- TATDN2 (TatD DNase domain containing 2)
- PSMB8 (proteasome 20S subunit beta 8)
- XK (X-linked Kx blood group antigen, Kell and VPS13A binding protein)
- DIPK1A (divergent protein kinase domain 1A)
- BTN3A2 (butyrophilin subfamily 3 member A2)
- PCDHB11 (protocadherin beta 11)

Decreased expression (27):
- GNAS (GNAS complex locus)
- PEG10 (paternally expressed 10)
- TRIB3 (tribbles pseudokinase 3)
- SLC7A5 (solute carrier family 7 member 5)
- DNM1L (dynamin 1L)
- FBXL12 (F-box and leucine rich repeat protein 12)
- PCNA (proliferating cell nuclear antigen)
- CCNB2 (cyclin B2)
- FGFR4 (fibroblast growth factor receptor 4)
- EGF (epidermal growth factor)
- MAP4K4 (mitogen-activated protein kinase kinase kinase kinase 4)
- HYOU1 (hypoxia up-regulated 1)
- ZNF586 (zinc finger protein 586)
- CPNE3 (copine 3)
- CTNND1 (catenin delta 1)
- EIF5 (eukaryotic translation initiation factor 5)
- NRIP1 (nuclear receptor interacting protein 1)
- SERPINF2 (serpin family F member 2)
- STUM (stum, mechanosensory transduction mediator homolog)
- SPIB (Spi-B transcription factor)
- RND1 (Rho family GTPase 1)
- CLSTN3 (calsyntenin 3)
- MAGEA9B (MAGE family member A9B)
- CSRNP2 (cysteine and serine rich nuclear protein 2)
- BAZ2B (bromodomain adjacent to zinc finger domain 2B)
- PTGS2 (prostaglandin-endoperoxide synthase 2)
- FGB (fibrinogen beta chain)
